Organism: Rattus norvegicus
Source: Enrichr library TG GATES 2020
Set type: genes differentially expressed in rat or human cells and tissues after a compound
Resource: https://toxico.nibiohn.go.jp/english/

Genes (170):
4933427D14Rikl, Acsm2, Adamts12, Aifm3, Akr7a3, Aldh1l1, Amigo3, Ankrd34a, Aox1, Arhgef26, Armc1, Asrgl1, Atxn7l1, Azin2, Bet1, Bet1l, C1rl, Ca3, Casq1, Cavin3, Ccdc117, Ccnd1, Cited2, Clic2, Cog3,
Cog7, Coq10b, Crppa, Crygd, Cryl1, Cxcl1, Cyp17a1, Cyp2j3, Cyp7b1, Deptor, Dhrs1, Dnajb9, Ebag9, Edem1, Eif2s3, Eif4ebp3, Entpd5, Ero1b, Eva1b, Fads3, Fam3c, Fkbp10, Flcn, Fmo3, Fmo5,
Foxo3, Gga2, Gipc2, Glcci1, Glyatl2, Gmppb, Golph3l, Gpr146, Gpt, Grm8, Gsta3, Gstt3, Gtf2f1, H2-q7-ps1, Hacl1, Hnrnpll, Hsd17b2, Hsph1, Hycc2, Hykk, Id2, Ifi44, Ifi44l, Il1a, Il1b,
Il6r, Ip6k2, Irf1, Ivd, Klf9, Ldhd, Lgals1, LOC100910424, LOC100911508, LOC102546992, LOC102549942, LOC102550246, Lpin1, Lrfn5, Lurap1l, Ly6al, Lyve1, Mfhas1, Mlc1, Mmp14, Mrpl50, Mrpl51, Mylk, Nedd4l, Nek1,
Nr1i3, P4ha1, Pawr, Pde4b, Plp1, Ppp2r5e, Prkcg, Prkra, Proser2, Pthlh, Rab21, Rab40b, Rapgef4, Rasd1, Reep6, Retreg1, Rimbp2, Rimoc1, Rit2, Rnls, Scaper, Scara3, Scn1b, Sdf2l1, Sec22b,
Sgcb, Sh3bp5, Sik3, Slc10a2, Slc24a4, Slc34a2, Slc35a3, Slc38a2, Slc45a3, Sltm, Snx14, Ssr1, St3gal1, Stk36, Sv2b, Sybu, Syndig1, Syne2, Tango2, Tbc1d8b, Tceanc2, Tdp2, Tent5c, Tle1, Tmem106b,
Tmem243, Tmem62, Tmem98, Tnfaip2, Tnfrsf14, Trhr, Trib3, Tsku, Ube2h, Ugdh, Ugt2b1, Ugt2b34l1, Vps13b, Xk, Xpa, Zcchc8, Zfp189, Zfp580, Zfp90, ZNF436

Gene list: 28d MXS
